# SD-6-035-A8

Organism: Homo sapiens
Source: Enrichr library LINCS L1000 Chem Pert Consensus Sigs
Set type: genes differentially expressed after treatment with a drug or compound
Resource: https://maayanlab.cloud/sigcom-lincs/#/Download

Up-regulated or higher (247):
AASDHPPT, ABHD10, ABITRAM, ACKR3, ACTR6, ADGRL2, AFP, AGPAT5, AMPH, ANKRD49, ANOS1, AP1AR, ARG2, ARHGAP32, ARHGEF3, ARL5A, ARMCX5, ARMCX6, ARPC5L, ARPP19, ASNSD1, ATF5, ATP6V0E1, ATP6V0E2, ATP6V1G1,
ATP8A1, ATP9A, BCLAF1, BUB3, CADM1, CASP3, CBLB, CCL5, CDKN2C, CENPU, CERS4, CFAP20, CKS2, COBLL1, COL9A3, COQ2, CRIP1, CRY1, CRYBG3, CTPS2, CXCL9, CYBA, CYP1B1, DAD1, DBI,
DCK, DEPTOR, DERL2, DHX29, DIMT1, DNM3, DNTTIP2, EAF2, EAPP, EEF1A2, EIF5A, ELP1, EMC6, ENOPH1, ENPP4, EPB41L4B, FAM111A, FASTKD5, FBXL12, FGL2, FNBP1L, GCA, GGCT, GINS2, GINS3,
GLO1, GMPS, GNG11, GOLGA8A, GOLGA8H, GPATCH2, GTF2E1, HACD3, HEBP2, HERC5, HHEX, HLA-DMB, HLA-DPB1, HLA-DQA1, HMGN3, HNRNPH1, HNRNPH2, HOXC6, HSF2, ICAM2, IFI44, IFRD2, INSIG2, INSR, ITGAE,
ITM2C, ITPR1, KIF5C, KYNU, LAMP5, LANCL1, LGR5, LMO2, LRRC8B, LYZ, MAFB, MAGEB2, MAOA, MAPRE1, MCTP1, MDFIC, MED17, MELK, MFAP3L, MFSD1, MGST2, MRPL3, MRPS2, MRPS22, MSANTD2,
NAE1, NCAM1, NDUFAB1, NDUFAF4, NR1D2, NSDHL, NSMAF, NTS, NXT2, P2RY14, PAFAH1B1, PBX3, PCCB, PCLAF, PCNP, PCP4, PDE10A, PEG3, PEX11B, PEX3, PFKL, PHYH, PIK3R4, PIM2, PIP4K2A,
PIR, PLK2, PLN, PLS3, PMPCA, POLB, POLE3, PPP1R3C, PRKACB, PSMA1, PSMA6, PSMB1, PSMB3, PSMD11, PSMD14, PSMD6, PSME2, PTCH1, PTGER3, PTPRM, PTS, PWP1, QPCT, RAB23, RAB38,
RAD51C, RAP2C, REEP1, REG3A, RFC5, RMI1, RNF103, ROCK2, RPS6KA5, RRM2, RSU1, RTN1, S100B, SC5D, SELENOT, SERPINB9, SESN1, SETMAR, SHCBP1, SHOC2, SLC35A1, SLC61A1, SLC6A14, SMC2, SNRNP25,
SNX4, SPINK1, SREK1, SRPK2, SRSF3, SS18L2, STIMATE, STK39, STUB1, SUB1, TARDBP, TBC1D9, TBK1, TDG, TDRD7, TEX10, TFF3, THBS4, THSD7A, THUMPD1, THUMPD2, TMEM38B, TOR1A, TRAPPC4, TRIAP1,
TRIM24, TSPYL1, TSPYL4, TTC39A, TXNDC9, TXNIP, UBA6, UBE2A, UBE2N, UBL5, UNG, VAMP7, VAMP8, VANGL1, VBP1, VDAC3, VRK2, WASHC4, YTHDC2, ZNF200, ZNF432, ZNF468

Down-regulated or lower (245):
A2M, ABCC3, ACTN1, ADAM8, ADIRF, ADORA2B, AGRN, AGTR1, ALAS2, ALDH1A2, ALDH1A3, ALDH1L1, ALDH5A1, ALOX5, ANPEP, ANXA11, AOC1, AP2B1, APOD, AQP3, AQP9, AREG, ARG1, ARRB2, ASNS,
ATF3, B4GALT5, BASP1, BCAM, BEX3, BICC1, BPHL, BPI, C3, C5AR1, C6, CA2, CABIN1, CAV1, CBS, CD14, CD163, CD59, CDK14, CEACAM1, CEACAM6, CEACAM8, CFD, CFTR, CHAC1,
CHGB, CHIT1, CHMP2A, CHST15, CLIC4, CNPY3, COCH, CP, CPM, CRELD2, CXCL1, CXCL8, CYP4B1, DDAH2, DDIT4, DKK1, DLD, DNAJA3, DUSP5, DUSP6, ECM1, EHBP1L1, EHD2, EIF3D, EMP1,
EPYC, ETHE1, FBLN1, FGFR3, FGR, FRMD4B, FSCN1, G6PD, GABRP, GANAB, GAS1, GAS6, GGH, GJA1, GRB7, GREM1, HCK, HDHD5, HMGA1, HMGCS2, HSD11B2, IER3, IFI27, IFITM1, IGF1,
IGFBP2, IGFBP4, IGFBP5, IMPDH2, INHBB, ISYNA1, ITGA3, IVNS1ABP, JAG1, KCNJ2, KLF5, KLK10, KLK11, KRT14, KRT17, KRT19, KRT5, LAMB1, LAMC2, LAMP3, LEF1, LGALS3BP, LIF, LMO4, LPAR1,
LPL, LY6E, MARCKS, MCOLN1, MECOM, MED24, MEIS1, MME, MMP19, MMP8, MMP9, MSMB, MUC4, MUC5B, MVP, MYC, NCF2, NES, NT5E, NUP62, OLFM4, OSBPL10, PACSIN2, PCK1, PCOLCE,
PDGFRA, PDLIM1, PEG10, PELI1, PEX6, PID1, PIK3CA, PKM, PKP2, PLAT, PLD3, PLTP, PLXNB2, PNMA8A, PPM1F, PRDX2, PRR7, PRSS12, PRSS21, PTGDS, PTGS2, PTN, PTPRO, PTX3, RAB13,
RARRES1, RGCC, RGL1, RGS4, RIN2, RNASE1, RND3, S100A2, S100A9, SCGB1A1, SCGB2A1, SCNN1A, SDC4, SEC14L1, SEC62, SELENOP, SEMA3C, SEMA5A, SERPINB5, SERPINE1, SERPINF1, SF3A1, SLC11A1, SLC27A3, SLC2A5,
SLC35F2, SLC38A2, SLC4A1, SLC67A1, SLPI, SMAD3, SORBS3, SOX4, SPON1, SPRED2, STAB1, STC2, SV2A, TACSTD2, TCF7, TCTA, TFAP2A, TGFBR2, THBS1, TIMM9, TIMP3, TNFAIP2, TNFAIP6, TNIP1, TNNT1,
TPBG, TPM2, TPSAB1, TPSB2, TREM1, TRHDE, TRIP6, TSC22D1, TSC22D3, TSPAN3, TUBB2B, TWIST1, UCHL1, WBP2, WFDC1, YME1L1, ZKSCAN1, ZNF160, ZNF395, ZYX
